Gene list: Genes Down-Regulated In Cerebellum Of 5 Week Old Atxn1[154Q/2Q] Vs WT GSE122099
Species: Mus musculus
Database: Enrichr library HDSigDB Mouse 2021
Study: GSE122099
Set type: gene signatures collected for Huntington's disease research
Resource: https://www.hdinhd.org/

Genes (29):
- Aqp6 (aquaporin 6)
- Atoh7 (atonal bHLH transcription factor 7)
- Ccdc63 (coiled-coil domain containing 63)
- Chrnb4 (cholinergic receptor, nicotinic, beta polypeptide 4)
- Clstn2 (calsyntenin 2)
- Col18a1 (collagen, type XVIII, alpha 1)
- Crhr1 (corticotropin releasing hormone receptor 1)
- Daam2 (dishevelled associated activator of morphogenesis 2)
- Dusp1 (dual specificity phosphatase 1)
- Dusp5 (dual specificity phosphatase 5)
- Fam107b (family with sequence similarity 107, member B)
- Fbxl22 (F-box and leucine-rich repeat protein 22)
- Gabbr2 (gamma-aminobutyric acid type B receptor subunit 2)
- Gcnt1 (glucosaminyl (N-acetyl) transferase 1, core 2)
- Grm4 (glutamate receptor, metabotropic 4)
- Igfbp5 (insulin-like growth factor binding protein 5)
- Kcnc3 (potassium voltage gated channel, Shaw-related subfamily, member 3)
- Kcnh3 (potassium voltage-gated channel, subfamily H (eag-related), member 3)
- Mdfi (MyoD family inhibitor)
- Mmp17 (matrix metallopeptidase 17)
- Nab2 (Ngfi-A binding protein 2)
- Opn3 (opsin 3)
- Plcb3 (phospholipase C, beta 3)
- Plk5 (polo like kinase 5)
- Rgs8 (regulator of G-protein signaling 8)
- Rhobtb2 (Rho-related BTB domain containing 2)
- Sema7a (sema domain, immunoglobulin domain (Ig), and GPI membrane anchor, (semaphorin) 7A)
- Stap2 (signal transducing adaptor family member 2)
- Trabd2b (TraB domain containing 2B)
